Organism: Homo sapiens
Source: Enrichr library MCF7 Perturbations from GEO
Set type: genes differentially expressed in MCF7 cells after a perturbation
Resource: http://www.ncbi.nlm.nih.gov/geo/

Up-regulated or higher (238):
LOC100286909, RFX5, H3C10, TAF1A-AS1, H2AC11, LOC101927948, CFAP184, TFF3, SAT1, GTF2B, KRTAP9-2, LOC101929224, TPK1, PDCD4-AS1, DZIP3, IK, TP53INP1, S1PR3, H2BC10, OXTR, HYPK, NPY5R, ETFRF1, GDF15, SDR16C5,
HHAT, ZMAT3, HSCB, LCA5L, SPATA18, NOS1AP, UCP2, H2AC8, CABYR, BEX4, ELF5, PRODH, MEP1B, TTC14, RSPH10B2, H2AC13, GPD1L, KHDRBS2, LINC02880, SPRY4-IT1, LOC100289049, ARHGEF3, BLNK, FOSL1, INTS6-AS1,
H4C8, LOC100506128, H2BC9, LINC00896, SLC16A4, H2BC5, ABCG1, H2BC12, CHMP5, APMAP, H2BC4, CXCR4, OSCP1, IL38, NLRC3, GOLGA6L5P, SNORA28, LINC01087, TENT5C, FDXR, RNASE4, ELF3, EPHX1, MZT1, TNFRSF10B,
LOC728730, SEPTIN7-DT, H2BC12L, CAPN9, ADD3, PDK4, LOC100507197, LOC100506397, H1-2, ISG20, H4C15, SLC12A2, H3C12, PBLD, LOC100289026, PMFBP1, GNGT1, H2AC19, GAB2, SACK1F, ARG2, YPEL4, H2BC7, ATP2B1-AS1, H2AC7,
HSPA4L, MT-ND6, H2AC6, EPHB6, BBC3, CEACAM6, LIMA1, HHIPL2, MTSS1, NDUFV2-AS1, TARP, LOC727916, TPTE, SESN1, PCOTH, TRIM73, MIR22HG, ZNF750, CCL20, LOC100289361, FBXL8, CCDC54, BTG2, ORMDL2, RPL38,
SARAF, TP53I3, TIGAR, ANKRA2, H2BC6, CYP2S1, YPEL3, TRANK1, AMN1, PNRC1, LOC100093631, PCAT6, YIPF1, LOC154761, PCDH19, LINC02875, TXN, TSPYL2, SMIM10L2B, LOC100130360, TRGC2, MDM2, RNF39, AQP3, LOC100131564,
PPP1R36, LOC100507025, KMT2E-AS1, TOB1-AS1, RIPOR3, ZNF610, EVPLL, LOC400768, H3C6, LOC100127972, RGS22, LEMD1, PAN3-AS1, FGFBP1, NMU, GADD45A, CRAT, BBS12, H3C2, MACROD2-AS1, EMC7, IFNL3, CBLN3, S100A3, CTBP1-AS,
ADAMTS9, GPR87, ADAM21, H2BC21, SERHL, HMMR-AS1, STARD9, EGF, EEF1D, LOC100288412, LOC100507375, LOH12CR2, NEAT1, H2BC17, TMEM178A, RLN2, MIR21, ADIRF, SGCA, LOC100131607, GAS8-AS1, TNFAIP3, LNX1, NEU1, H2AC18,
LOC100506979, MVP, NECTIN4, DEPDC1-AS1, ATOSA, LOC157740, HSD17B11, TMEM150A, CCNG1, AHRR, LOC646903, PMCH, H2BC8, CAPN2, LOC100505880, LOC284242, CCRL2, NDRG1, NCEH1, DHRS3, LINC01097, LOC100128416, ZP4, SERPINI1, DIRAS2,
TNIK, C2CD4A, RPS27L, H2BC11, NUCB2, H2AC17, FAS, KLHDC9, LACC1, PARM1, LOC100509649, TSPOAP1-AS1, S100A7

Down-regulated or lower (362):
ABCB10, ACBD4, ADA, ADGRL1, ADORA2B, AFAP1L2, AJUBA, ALDH2, ALKBH8, ANKRD6, ARNT2, AS3MT, ASF1B, ATAD2, ATXN7L2, BEND3, BLM, BLMH, BMP5, BRCA1, BRCA2, BRIP1, BTC, C18orf54, C2CD2,
C4orf36, C5, C8orf82, C9orf40, CACNG4, CASP4, CAV1, CBX7, CCDC77, CCDC83, CCNE2, CD302, CDC25A, CDC45, CDC6, CDC7, CDCA4, CDCA5, CDCA7, CDCA7L, CDK2, CDK5R1, CDPF1, CDT1, CENPH,
CENPK, CENPQ, CENPU, CENPV, CEP72, CHEK1, CLCA2, CMPK2, CPNE2, CRYBG1, CTHRC1, CTNNAL1, CTPS1, CYP27B1, DBN1, DCK, DCLRE1A, DCLRE1B, DDX11, DDX43, DDX60, DHRS11, DLEU2, DLX3, DMC1,
DNA2, DSCC1, DSN1, DTL, DUSP2, DUT, E2F1, E2F8, ECHDC3, EFCAB12, EIF4EBP1, ELAVL2, EMBP1, EPDR1, ESF1, EXO1, FABP5, FAM111B, FAM161A, FAM169A, FAM171A1, FANCB, FANCG, FANCI, FBXO27,
FBXO5, FEN1, FGFRL1, FIGNL1, FIRRM, FJX1, FSIP1, FUBP1, FZD7, GABRA3, GDF1, GINS1, GINS2, GINS3, GJA1, GJA10, GMNN, GNL3LP1, GPR137C, GPR19, GPX8, GRPEL2, GTF2H2B, H1-5, H19,
H4C3, HASPIN, HAUS1, HAUS6, HAUS7, HAUS8, HCK, HDAC4, HEG1, HELLS, HJURP, HMCN1, HPDL, HSD11B2, HTRA1, ID1, ID2, ID3, IGFBP5, IGSF5, IL20, INAFM2, INHBE, INPP4B, IQCE,
JAZF1, JPH1, KATNAL1, KCNJ4, KCNS3, KIAA1586, KIF11, KIF15, KISS1R, KLHL23, KNTC1, KRT25, KRT80, LETM2, LHX2, LINC00592, LOC100288939, LOC100505731, LOC100505971, LOC100506357, LOC100509550, LOC100509683, LOC101927746, LOC158402, LOC642846,
LRRC75A, LRRCC1, LRRN1, LUM, LYSMD2, MACROH2A2, MAMLD1, MAP3K21, MASTL, MCM10, MCM2, MCM3, MCM4, MCM5, MCM6, MCM7, MCM8, MED22, MELK, METTL2B, METTL4, MEX3B, MFHAS1, MICAL2, MIR924HG,
MMD, MND1, MNS1, MPHOSPH9, MT1X, MTR, MYBL2, MYO19, NAP1L1, NAP1L2, NCAPH, NEIL3, NFE2, NFE2L2, NXN, ODAD4, ONECUT1, ORC1, ORC6, OSBPL6, OTOGL, OVOS2P, PALS2, PAQR5, PBX4,
PCDHA6, PCGF6, PCLAF, PDK1, PFAS, PGBD1, PGBD5, PGLYRP2, PHGDH, PLAC1, PLAGL1, PLEKHA7, PLEKHO1, PLK4, POLA1, POLD1, POLE2, POLR3K, POMK, PRELID3A, PRIM1, PRIMA1, PRTFDC1, PUS7, PXK,
RAB23, RAB39B, RAD18, RAD51AP1, RAD54B, RAD54L, RAI14, RASGRP1, RBL1, RBM12, RBPMS2, RCN1, RFC2, RFC4, RFLNB, RHOBTB3, RIBC2, RMI2, RNF138, RNF217, RPL22L1, RPP25, RRAGD, RRM1, RRM2,
RTN4R, RUMY4, SACS, SCHIP1, SELENON, SETBP1, SGK1, SH2B3, SHISA2, SHISA9, SIX2, SKP2, SLAIN1, SLC12A5, SLC16A1, SLC16A14, SLC16A6, SLC20A1, SLC25A19, SLC47A1, SLCO3A1, SMAD9, SMC2, SNHG1, SNHG3,
SNHG5, SNORD104, SOWAHA, SOX8, SPC24, SPIN4, SPMIP5, SRSF10, ST8SIA4, STK39, SUV39H1, SYNGR3, TAF5, TCF19, TCF7L1, TCFL5, TDRD5, TET1, TEX19, TGFB1I1, TGFB2, TIPIN, TK1, TLCD3A, TMEM121,
TMEM158, TMEM39B, TMPO-AS1, TOPBP1, TREX2, TRPC1, TTC7B, TTF2, TYRO3, UHRF1, USP1, USP31, USP51, VGF, VSIG10L, WDCP, WDHD1, WDR76, XK, XYLT1, ZBED3, ZBTB21, ZIC2, ZIC5, ZNF114,
ZNF229, ZNF257, ZNF311, ZNF354B, ZNF367, ZNF43, ZNF492, ZNF566, ZNF658, ZNF738, ZNF782, ZNF829

Gene list: Danusertib (PHA-739358) GSE24547 mcf7:146
Study: GSE24547
